Organism: Homo sapiens
Source: Enrichr library LINCS L1000 Chem Pert
Set type: genes differentially expressed after treatment with a drug or compound
Resource: https://clue.io/

Up-regulated or higher (41):
ABCA5, ABCA6, ADGRB1, AK2, ANKRA2, APEH, ARHGAP26, ARHGAP35, ARL6IP4, ASMT, ATF4, ATF7IP, ATP6V1E1, BAHD1, BET1, C6orf62, CASKIN2, CASP10, CASP6, CCDC7, CHERP, CIB2, CLN5, COL19A1, COL8A1,
DPYD, EPHB2, FLOT1, GRTP1, GYPB, HEMK1, HEXIM1, IFNA2, LSM14A, NOP14-AS1, NOSIP, PRB1, PSMC6, PTGES, RABGAP1, SLC35F2

Down-regulated or lower (62):
ALDH3A2, ANAPC5, ATP2C1, BCKDHB, CDC42EP4, CDK10, CHP2, COL4A3, CORO1A, CPSF7, CYP4A11, DICER1, EDA2R, EXT1, HUS1, ID4, IL16, INO80B, ITCH, KATNA1, KRT31, MAP2K2, MAP3K12, MEIS3P1, MTCL1,
MYO1F, NAV2, NBR1, NCR3, NPEPL1, NPM1, NR4A2, NTRK2, PBX1, PKLR, PLXNA1, PMEPA1, PRDM4, PTMA, RAC2, REEP4, RELB, RFPL2, RPA1, RPL18, RREB1, SDC1, SOX11, STK38, STMN1,
TICAM1, TP53BP1, UBE3C, WNT7A, WSB2, XBP1, ZNF329, ZNF586, ZWILCH, ZWINT, ZXDB, ZXDC

Set: CPC015 A549 24H-hexamethylquercetagetin-10.0
